Organism: Homo sapiens
Source: Enrichr library LINCS L1000 Chem Pert
Set type: genes differentially expressed after treatment with a drug or compound
Resource: https://clue.io/

Up-regulated or higher (38):
SFTPB LBH PSPH STUB1 RHOV NEU1 TM7SF2 LDLR CD9 SC5D SFTPC ALDH2 ENAH DSP P4HA1 SFTPA2 HMGCR ALDOC TAX1BP1 NTS AMIGO2 INSIG1 FGFR3 SCD ZDHHC11
ACLY HMGCS1 CYB5A MSMO1 DHCR24 MYO6 CAST TBC1D9 BEX1 H2BC21 STXBP1 DSTN LDOC1

Down-regulated or lower (65):
- ABLIM1 (actin binding LIM protein 1)
- ALDH1A3 (aldehyde dehydrogenase 1 family member A3)
- ARHGDIB (Rho GDP dissociation inhibitor beta)
- ASPN (asporin)
- BACE2 (beta-secretase 2)
- C3 (complement C3)
- CADPS2 (calcium dependent secretion activator 2)
- CAPN1 (calpain 1)
- CD74 (CD74 molecule)
- CFI (complement factor I)
- CXCL14 (C-X-C motif chemokine ligand 14)
- CXCL2 (C-X-C motif chemokine ligand 2)
- CXCL8 (C-X-C motif chemokine ligand 8)
- DLK1 (delta like non-canonical Notch ligand 1)
- DUT (deoxyuridine triphosphatase)
- FABP5 (fatty acid binding protein 5)
- FHL2 (four and a half LIM domains 2)
- GNAS (GNAS complex locus)
- GNG11 (G protein subunit gamma 11)
- HMGA1 (high mobility group AT-hook 1)
- HMGA2 (high mobility group AT-hook 2)
- HSPA2 (heat shock protein family A (Hsp70) member 2)
- ICAM3 (intercellular adhesion molecule 3)
- IFITM1 (interferon induced transmembrane protein 1)
- IFITM3 (interferon induced transmembrane protein 3)
- IGF1 (insulin like growth factor 1)
- IGF2BP3 (insulin like growth factor 2 mRNA binding protein 3)
- LOC100505650
- LTF (lactotransferrin)
- MAFF (MAF bZIP transcription factor F)
- MCM2 (minichromosome maintenance complex component 2)
- MCM5 (minichromosome maintenance complex component 5)
- MXRA5 (matrix remodeling associated 5)
- NPM1 (nucleophosmin 1)
- OLFM4 (olfactomedin 4)
- PCLAF (PCNA clamp associated factor)
- PDGFRL (platelet derived growth factor receptor like)
- PEG3 (paternally expressed 3)
- PLA2G2A (phospholipase A2 group IIA)
- PLAAT4 (phospholipase A and acyltransferase 4)
- PLAGL1 (PLAG1 like zinc finger 1)
- PLAT (plasminogen activator, tissue type)
- PLTP (phospholipid transfer protein)
- POLE2 (DNA polymerase epsilon 2, accessory subunit)
- PPIF (peptidylprolyl isomerase F)
- PRKACB (protein kinase cAMP-activated catalytic subunit beta)
- PTGIS (prostaglandin I2 synthase)
- PYCR1 (pyrroline-5-carboxylate reductase 1)
- RAB31 (RAB31, member RAS oncogene family)
- RGS10 (regulator of G protein signaling 10)
- RGS5 (regulator of G protein signaling 5)
- RPIA (ribose 5-phosphate isomerase A)
- RRM2 (ribonucleotide reductase regulatory subunit M2)
- S100P (S100 calcium binding protein P)
- SFRP4 (secreted frizzled related protein 4)
- SLC39A8 (solute carrier family 39 member 8)
- SORBS3 (sorbin and SH3 domain containing 3)
- SORD (sorbitol dehydrogenase)
- SPP1 (secreted phosphoprotein 1)
- TACSTD2 (tumor associated calcium signal transducer 2)
- TMEM176B (transmembrane protein 176B)
- TRIP6 (thyroid hormone receptor interactor 6)
- TYMS (thymidylate synthetase)
- WFDC2 (WAP four-disulfide core domain 2)
- ZDHHC6 (zDHHC palmitoyltransferase 6)

Gene set: LJP006 MCF7 24H-XMD11-85H-10
